Gene set: KIF5A
Species: Homo sapiens
Database: Harmonizome dataset LINCS L1000 CMAP CRISPR Knockout Consensus Signatures
Description: kinesin family member 5A. This gene encodes a member of the kinesin family of proteins. Members of this family are part of a multisubunit complex that functions as a microtubule motor in intracellular organelle transport. Mutations in this gene cause autosomal dominant spastic paraplegia 10. [provided by RefSeq, Jul 2008] (NCBI Entrez Gene Database, 3798)
Link: https://ncbi.nlm.nih.gov/gene/3798
Set type: gene perturbation
Association: gene-gene associations by differential expression of gene A following perturbation of gene B
Measurement: gene expression by L1000 assay

Increased expression (250):
WDR7, MLPH, NEAT1, PBX3, ACSL1, COL6A2, GLOD4, NXN, RRAGA, SLIT2, HS2ST1, DYNLL1, PDGFRL, SYNGR3, AHNAK2, NFATC3, FABP4, GULP1, NBPF10, GNA11, HOXB6, SLC19A2, SFRP4, APOD, KLF5,
IRS2, DPT, MMP1, RTN1, ANO1, FBLN1, SCG5, EFNA1, SLC39A6, TFAP2C, YBX3, STAT3, MMP2, ASPN, KANK2, ADCY9, TNS3, SCGB2A1, SCUBE2, TACC2, TWIST1, DDAH1, HERC2, HSPA1A, MYH10,
SFTPB, DYNC1H1, NEFH, AKR1C2, MSLN, NBL1, SCNN1A, CLGN, METRN, MAOA, ADRB2, SRD5A1, PSD3, SPRY4, COL15A1, NID1, ABHD3, APLP2, C2CD5, NARS1, KLK11, DSP, GAREM1, PAEP, ETNK1,
SLC20A1, TENT4A, TAGLN, CYP4B1, ARHGEF7, GDE1, NOTCH2, NLGN4X, TNFSF13B, NUDT9, VPS4B, MTUS1, MGLL, LRIG1, OPN3, PACSIN2, BMP4, ARNT2, NAA15, DMXL2, SERPINF1, SRPX, EXPH5, UBR4, CHD4,
ELAPOR1, PPL, BRCA1, CCN2, ANKRD11, SIDT2, HOXB2, PDPK1, BSCL2, MPDZ, PTGIS, LAMB1, ELAC2, DPYSL3, ORC1, AGR2, PAPSS1, PNMA1, ISLR, MFAP5, TBC1D8, TMPRSS4, NOTCH2NLA, PLPP1, RCAN2,
SPRY1, ESF1, DESI1, SLC75A1, HSPA9, MSMB, EIF3B, KCND3, OSR2, SFRP1, C4BPA, ADAR, RCOR1, LAMP1, EIF5B, COPS7A, CALCA, UGT2B4, FLNA, TSC2, PTPN3, ADGRL2, PLXNA2, LIMK2, ISL1,
ZZEF1, PPP3CA, A2M, MYO5C, CALML5, ADH1B, KRAS, ABAT, SLPI, MEX3C, PPP4R1, LAMA5, MT1M, INPP5A, BCHE, ESR1, SFTPD, ALDH1A3, CHST2, PIAS3, ARG2, GREB1, PCSK5, RAMP1, CHKA,
CCL13, ABCA3, FN1, GOLM1, DOCK9, F13A1, ACAD8, ETS2, PDZD2, MUC5B, VCP, RBPMS, AKR1C1, NEFM, DROSHA, MCTP2, RPS6KA2, VLDLR, PGC, ECPAS, ACSL3, PRKCZ, CPT1A, PI4KA, DPYD,
OSBPL10, NXF1, UBAP2, EDRF1, COL16A1, CCNA2, TIMP3, PAFAH1B1, ZBTB35, SETBP1, TCIM, AKAP9, ZCCHC2, DEGS1, GREM1, C9, GPR161, IMPA2, EGFL6, RABEP2, KCNN2, ADAMTSL3, GUSB, SS18, CD40,
GBA1LP, POLR3G, PTCH1, UBE4A, CLTA, SECISBP2L, GTF2H4, S100P, ANKRD17, COL7A1, MAEA, LYST, ARHGEF10, KLC1, OLFML2A, DICER1, PDLIM4, DNMBP, IFT57, PIR, HGD, TMEM131, NAXD, DHCR24, HMOX1

Decreased expression (250):
CSTA, MAL, PTK2, LYZ, HBB, S100A8, ID4, IL2RG, IKBKE, IGFBP5, EVI2A, S100A9, PI3, PADI2, NRN1, SCD5, OPHN1, HBD, GATM, ZDHHC6, CD48, IFI44L, TPM4, SERPINB1, PPBP,
GPSM3, CLC, FABP7, NQO2, IFITM1, NTS, CXCL8, GSTO1, RRS1, CD52, TNC, ITM2A, CD3E, LGALS13, TGFB3, CALR, CD3D, KCNJ16, CLU, LTB, RNF167, PDZK1IP1, PRKCQ, BBOX1, SCD,
CD2, CCR5, SELL, HILPDA, ALDH7A1, SELENOP, LSP1, MNDA, DOK5, CAMK2N1, ANXA1, SLC16A4, HTRA1, SRC, CST7, SLC5A6, LCN2, PLS3, CHEK2, CTSS, HNMT, GALNT6, LST1, TCEAL1, CYBA,
CXCL5, NDUFB5, MS4A3, PTHLH, GCA, SNCA, NUDT4, TBC1D4, SLC4A1, MXI1, FYB1, PGGHG, KMO, MGAM, BCL11A, BEX4, ZNF274, ADM, SNHG32, H2AC6, VCAM1, DCK, ADD3, ACKR3, SPRR1B,
SELENOW, PSMD10, EFHD1, RGS1, RPS14P3, CHI3L2, IFITM2, PF4, BIN2, CAPN3, PPP1R1A, NMB, DNASE1L3, FXYD2, METTL5, YPEL5, GFAP, ERBB4, DACH1, RPA3, NSA2, AIF1, LSM3, ARHGAP15, PTGES,
CASP10, SSBP2, ASCL1, PIK3IP1, MRPL33, DUOX2, PGAM1, NME4, LTA4H, LCP2, RPL36, DEFB4A, BCL11B, TRMT2B, CYBB, NUP37, SPRR3, AGPAT1, NOX1, CSF2RB, PTGDS, MMP12, BTN3A1, F3, AUTS2,
H2AZ2, GIMAP4, CD300A, RSAD2, RGS10, DPEP1, LGALS2, SHTN1, CD27, SPRR2B, NPR3, ATP10B, FMO4, NDRG2, MMP9, GNG11, GYPC, CAPG, ATP5F1C, BPI, RHOH, PTPRO, EAPP, FCN1, TMEM14B,
RPS17, SLC17A3, EIF5A, IL32, BEX1, MAP3K7CL, P3H2, LGALS3, FPR1, EFEMP1, RAB3IL1, SIRT5, GATD3, BCL2L14, ATF3, CHI3L1, IDH2, IFIT1, RMND1, UCHL1, RCAN1, PSMA6, MRPS33, CEP15, GPM6A,
BMP7, PSMB9, CA12, IFI6, CFI, CEBPD, NFU1, DEPTOR, ZIC1, FIS1, FST, PFDN5, CITED2, RASGRP1, BCL2A1, AGT, DENND1C, HSPB8, RNASE2, MMP3, LILRA4, CEMIP, P4HA1, RNASE6, SRGN,
EIF2S2, NHERF1, ZBTB38, MARCHF1, APOBEC3A, RETREG1, FCER1G, SET, FAR2, LXN, LAIR2, TAF10, SH3BGR, RPS27L, APOBEC3G, ELAVL1, REEP5, UBE2E1, CCNG1, ARHGEF6, HOPX, ZNF93, CIAO3, SPRR1A, TYROBP
